Organism: Homo sapiens
Source: Harmonizome dataset Carcinogenome Chemical Perturbation Carcinogenicity Signatures
Set type: small molecule perturbation
Association: gene-small molecule perturbation associations by differential expression of gene following small molecule perturbation
Measurement: gene expression by L1000 assay

Increased expression (15):
RTN2 AGR2 WIF1 TLR4 ADO CNRIP1 CCNA1 COX6A1 SLC25A40 ATP5F1B MCUR1 FAR2 ADGRE5 ADCY7 FAT4

Decreased expression (33):
NUP85, NAT9, TIMM9, MRPL58, IFRD2, MRPS7, APEH, ACOX1, ATF5, TIMP1, LLGL2, KCTD2, NT5C, TMEM115, MGAT4B, SAP30BP, LYPLA1-TCEA1, HROB, TMEM94, FHIT, SNAP29, PPP2R5E, TCEAL2, SUMO4, SLC38A12,
RRP9, CDR2L, APOL3, PNMA3, TKT, TPRA1, MGMT, CLDN9

Gene set: CRCGN017_MCF10A.TP53.M_24H:B10
n-ethyl-n-nitrosourea 107.62 um perturbation at 24 h in MCF10A.TP53.M (Carcinogenome)
